Bestatin_NCI-H1792
Homo sapiens, Harmonizome dataset Tahoe Therapeutics Tahoe 100M Perturbation Atlas

Bestatin perturbation in NCI-H1792 cell line (Tahoe Therapeutics)

Set type: drug perturbation
Association: gene-drug perturbation associations by differential expression of gene following drug perturbation
Measurement: gene expression by RNA-seq

Increased expression (100):
- NDRG1 (N-myc downstream regulated 1)
- USP34 (ubiquitin specific peptidase 34)
- FNDC3B (fibronectin type III domain containing 3B)
- MT2A (metallothionein 2A)
- PCBP2 (poly(rC) binding protein 2)
- NAV2 (neuron navigator 2)
- ZNF292 (zinc finger protein 292)
- SS18 (SS18 subunit of BAF chromatin remodeling complex)
- RPS3 (ribosomal protein S3)
- ABCA1 (ATP binding cassette subfamily A member 1)
- EGFR (epidermal growth factor receptor)
- FLNB (filamin B)
- VEGFA (vascular endothelial growth factor A)
- AKAP9 (A-kinase anchoring protein 9)
- EEF2 (eukaryotic translation elongation factor 2)
- ANGPTL4 (angiopoietin like 4)
- SIK3 (SIK family kinase 3)
- HIF1A (hypoxia inducible factor 1 subunit alpha)
- RAB8B (RAB8B, member RAS oncogene family)
- NFAT5 (nuclear factor of activated T cells 5)
- ATP5MC2 (ATP synthase membrane subunit c locus 2)
- RPS12 (ribosomal protein S12)
- DOCK5 (dedicator of cytokinesis 5)
- RPS2 (ribosomal protein S2)
- GRB10 (growth factor receptor bound protein 10)
- SPRED1 (sprouty related EVH1 domain containing 1)
- RPL37A (ribosomal protein L37a)
- RPS17 (ribosomal protein S17)
- YWHAG (tyrosine 3-monooxygenase/tryptophan 5-monooxygenase activation protein gamma)
- ATP13A3 (ATPase 13A3)
- RAPGEF2 (Rap guanine nucleotide exchange factor 2)
- KTN1 (kinectin 1)
- STK38L (serine/threonine kinase 38 like)
- PRRC2C (proline rich coiled-coil 2C)
- RAD51B (RAD51 paralog B)
- DLGAP4 (DLG associated protein 4)
- SNRNP200 (small nuclear ribonucleoprotein U5 subunit 200)
- AGFG1 (ArfGAP with FG repeats 1)
- TBK1 (TANK binding kinase 1)
- OSBPL3 (oxysterol binding protein like 3)
- IL1R1 (interleukin 1 receptor type 1)
- RPL17-C18orf32 (RPL17-C18orf32 readthrough)
- NPC1 (NPC intracellular cholesterol transporter 1)
- ZFC3H1 (zinc finger C3H1-type containing)
- PTEN (phosphatase and tensin homolog)
- SPRED2 (sprouty related EVH1 domain containing 2)
- ZNRF1 (zinc and ring finger 1)
- EHBP1 (EH domain binding protein 1)
- SMC4 (structural maintenance of chromosomes 4)
- UBE3A (ubiquitin protein ligase E3A)
- ARHGAP21 (Rho GTPase activating protein 21)
- MEF2D (myocyte enhancer factor 2D)
- LUC7L2 (LUC7 like 2, pre-mRNA splicing factor)
- PCM1 (pericentriolar material 1)
- STAM (signal transducing adaptor molecule)
- TBC1D15 (TBC1 domain family member 15)
- CTNND1 (catenin delta 1)
- SMAD4 (SMAD family member 4)
- AVL9 (AVL9 cell migration associated)
- IGFBP3 (insulin like growth factor binding protein 3)
- HUWE1 (HECT, UBA and WWE domain containing E3 ubiquitin protein ligase 1)
- RPS4X (ribosomal protein S4 X-linked)
- DAB2 (DAB adaptor protein 2)
- ENO2 (enolase 2)
- DCBLD2 (discoidin, CUB and LCCL domain containing 2)
- SFTPA2 (surfactant protein A2)
- GOLGA2 (golgin A2)
- GOLPH3 (golgi phosphoprotein 3)
- RPL36 (ribosomal protein L36)
- RNASE1 (ribonuclease A family member 1, pancreatic)
- RPS19 (ribosomal protein S19)
- TP53BP1 (tumor protein p53 binding protein 1)
- PICALM (phosphatidylinositol binding clathrin assembly protein)
- TNFRSF10D (TNF receptor superfamily member 10d)
- LPCAT1 (lysophosphatidylcholine acyltransferase 1)
- ADAM17 (ADAM metallopeptidase domain 17)
- PGM3 (phosphoglucomutase 3)
- FBXL5 (F-box and leucine rich repeat protein 5)
- HNRNPDL (heterogeneous nuclear ribonucleoprotein D like)
- MKI67 (marker of proliferation Ki-67)
- MORF4L2 (mortality factor 4 like 2)
- SLTM (SAFB like transcription modulator)
- WDR26 (WD repeat domain 26)
- YLPM1 (YLP motif containing 1)
- ARF4 (ARF GTPase 4)
- RPL23 (ribosomal protein L23)
- ACTN4 (actinin alpha 4)
- RHBDF2 (rhomboid 5 homolog 2)
- EEA1 (early endosome antigen 1)
- MYO1B (myosin IB)
- BCKDHB (branched chain keto acid dehydrogenase E1 subunit beta)
- PNN (pinin, desmosome associated protein)
- KMT2D (lysine methyltransferase 2D)
- KMT2C (lysine methyltransferase 2C)
- TGM2 (transglutaminase 2)
- TBC1D5 (TBC1 domain family member 5)
- PEX13 (peroxisomal biogenesis factor 13)
- ACTN1 (actinin alpha 1)
- NCOR2 (nuclear receptor corepressor 2)
- MAFK (MAF bZIP transcription factor K)

Decreased expression (100):
HSPA5 HSP90B1 CXCL8 LOX CDH13 GAPDH VIM AKAP12 CD55 STC1 FN1 PTMA PTGS2 HMGA2 FTL TFPI2 SOD2 RBM39 GLCCI1 IER3 CAMK1D NRG1 KDM3A CANX H1-0
AHNAK MTSS1 EFNA5 LMAN1 PDE4D ERO1A RPLP0 SDK1 TPT1 SOS1 ITPR1 PSD3 LOC112694756 TMEM263 SERPINE2 RPS24 FAM13A APBB2 RAI14 SLC5A3 RAB1A TM4SF1 SP100 FTH1 CACNA2D3
BTG1 BHLHE40 MAGI2 S100A6 MARCKS NUMB TMSB4X FBN1 BASP1 IFIH1 CYP1B1 FAM20C PARP14 RICTOR NAMPT MAP3K2 OGA GNAS PARD3 MAML3 AGAP1 PNPT1 NPEPPS ABL2 RPS21
RPLP1 ANXA2 ASPH NAP1L1 VDAC1 MSRB3 RAP1B IFI16 PNRC1 VCL MECOM RAB7A LHFPL2 RERE NAV3 NCOA7 RND3 GOLGA4 STAT1 SERPINE1 RIGI NTN4 ANKRD28 BZW1 SUPT3H
